KU-C104545N
Homo sapiens, Enrichr library LINCS L1000 Chem Pert Consensus Sigs

Set type: genes differentially expressed after treatment with a drug or compound
Resource: https://maayanlab.cloud/sigcom-lincs/#/Download

Up-regulated or higher (247):
ABLIM1, ACKR3, ACSL5, ADGRG6, ADIPOQ, ADIRF, AEBP1, AHNAK2, AK4, AKAP8L, ANGPTL2, ANK2, ANKRD28, ANPEP, AOPEP, APOB, APOD, AQP3, ASNS, ASPN, ASS1, ATP5F1E, ATP9A, BCAM, BEX3,
BIRC3, C1R, C1RL, C1S, CALB1, CCL5, CCN1, CCN3, CCN5, CD34, CD8A, CELF1, CFB, CHD1L, CHEK1, CHRDL1, CLEC11A, CLTB, COBLL1, COL10A1, COL16A1, COL2A1, COL4A5, COL4A6, COL5A2,
COL9A2, COL9A3, COMP, CPM, CRIP1, CST6, CTSK, CXCL11, CXCL12, CXCL14, DACH1, DDX3Y, DENND5A, DHRS2, DMTF1, DNAJC12, DNMT3A, DOCK9, DPP4, DSP, DUSP3, DYNC2H1, EBP, EDEM1, EFEMP1,
ELN, ENO1, ESR1, F13A1, FABP1, FABP4, FABP5, FADS1, FAIM, FBLN1, FBLN2, FBLN5, FBXO2, FCGBP, FGFR1, FMOD, FN1, FNDC3B, FOLR1, FRZB, FST, FSTL1, GALNT2, GALNT6, GAS6,
GAS7, GCH1, GLS, GOLGA8A, GOLGA8H, GPM6B, GRK5, GSPT2, HMGCR, HMGCS1, HSD17B7, HSPA2, HSPA8, HTRA1, ICAM1, IFITM1, IL17RB, IL32, IL6R, INHBA, INSIG1, IRX5, ISG20, ISLR, ITGAV,
ITPR3, KANK1, KLF9, KRT14, KRT16, KRT5, LACTB2, LAPTM4B, LDLRAD4, LPAR1, LRRC15, LSM5, LTBP3, LTBP4, LUC7L3, MAL, MAP7, MAST4, MCAM, MFAP4, MFAP5, MICALL2, MINK1, MMP11, MMP2,
MMP3, MOCOS, MREG, MRPS16, MSMO1, MT1E, MT1F, MT1G, MT1H, MT1HL1, MT1M, MT1X, MT2A, MXRA7, MYB, MYO5C, NAT1, NEDD9, NINJ2, NPC1, NUP85, OLFML2A, P2RY14, P4HTM, PCSK5,
PDGFRA, PDLIM4, PEG3, PGAM1, PGGHG, PLAGL1, PLS3, PMP22, PMS1, PNLIPRP2, PON2, PRELP, PRKCI, PRKCZ, QPRT, RBPMS, REG1A, REG3A, REV3L, RIPOR2, RNF144A, S100A14, S100A2, SCD, SCG5,
SCNN1A, SELENOW, SERPINB2, SFRP4, SFXN3, SI, SLC39A8, SLCO3A1, SMPDL3B, SNX7, SORBS1, SPINK1, SPON1, SQLE, SQOR, STAT4, STK26, STXBP2, STXBP3, SUGCT, SUPV3L1, SYBU, TAGLN, TES, TFDP2,
TGFBI, THBS1, THBS2, TIMP3, TM4SF1, TMEM14B, TNFRSF25, TNIP1, TPBG, TPD52, TRAF3IP2, TRAT1, TSPAN15, TUBB6, TXN, TYRP1, UGT2B17, UPP1, XPNPEP1, ZNF302, ZNF532, ZNF83

Down-regulated or lower (248):
A2M, ABCC4, ABCG2, ABHD10, ACAA2, ACSL1, ADAM23, ADM, ADO, ADRB2, AKAP12, AKR1C1, AKR1C2, AKR1C3, AKT3, ALK, ANXA10, AP2S1, APOBEC3A, APOO, AQP9, ARL1, ATP6V1D, B3GNT2, BASP1,
BBOX1, BDNF, BEX1, BLNK, BLVRB, BSCL2, C4BPA, CA2, CACNA2D3, CAMP, CAV2, CD14, CD53, CDC25B, CDH2, CDK14, CDK19, CEACAM8, CES1, CHEK2, CHMP2A, CHPT1, CHST15, CLDN8, CMTM6,
CNTNAP2, COG2, COG5, COG7, COL6A3, COMMD9, COMT, COPS4, COPS7A, COQ2, CORO1C, CPNE1, CSF2RB, CTSA, CX3CR1, CXCL13, CXCL8, CYB561, CYBA, CYBB, CYP1B1, CYP2C18, CYP4F3, DDAH1, DHPS,
DHRS9, DIPK1A, DKK1, DNM1L, DOK5, EFNB2, EGR2, EIF2AK1, EIF3G, EIF4G3, EIF5A, ELAVL4, ENC1, ENOPH1, EPS8, EREG, ERGIC3, ETV5, FAIM2, FCGR2B, FCRL2, FGFR3, FGR, FLT1, FMO2,
FOXC1, FPR1, FSD1, FUCA1, GAP43, GATA6, GLA, GLUL, GMPR, GPRC5B, GRB14, HHEX, HP, HS3ST1, HS3ST2, ID2, IDH2, IFIT1, IGF2BP3, IGFBP5, IGLL1, IGSF6, IKZF1, INA, ISG15,
ISL1, ITGA6, IVNS1ABP, KIF5B, KIF5C, KLHDC3, KLK11, KRT15, LAPTM5, LDB2, LMO4, LTF, LY86, LYZ, MAFB, MAGEA12, MAP2K6, MAPT, MARCKS, MICU2, MMP12, MNDA, MRPS35, MS4A1, MSMB,
MUC5B, MX1, MYBPC1, MYL6B, NAGK, NEFH, NES, NID2, NKX3-1, NPIPB3, NPL, NPRL2, NPY, NR1D2, NR2F6, NR4A2, NTS, NUDT11, NUP58, OPN3, OXA1L, PACSIN3, PDE4B, PHLDA1, PLA2G7,
PLAC8, PLCL2, PLEK, PLP2, PLPP3, POPDC3, PPFIBP2, PRDX2, PRPS1, PTS, RGS4, RGS5, RIMBP2, RNASE2, RNASE6, RNASET2, RTCA, S100A12, S100A8, S100A9, SCAND1, SCD5, SCGB1A1, SEC14L1, SELL,
SERPINE2, SFTPA2, SFTPB, SKAP2, SLC17A6, SLC25A37, SLC2A10, SLC35F2, SLC38A2, SLC6A14, SLIT2, SMS, SMYD2, SPAG4, SRGN, SSX1, STAP1, STAR, STC1, STEAP1, STUB1, TBC1D9, TDO2, TENT5C, TFPI,
TLK2, TLR4, TLR5, TM4SF4, TM9SF3, TMEM176A, TMEM176B, TMEM255A, TNFRSF21, TNFSF10, TRIB2, TXNL4B, UBE2J1, VAMP1, VPREB3, VPS28, VSNL1, VTI1B, VWF, WNT5A, WSB2, XK, YME1L1
